Organism: Homo sapiens
Source: Harmonizome dataset Carcinogenome Chemical Perturbation Carcinogenicity Signatures
Set type: small molecule perturbation
Association: gene-small molecule perturbation associations by differential expression of gene following small molecule perturbation
Measurement: gene expression by L1000 assay

Increased expression (11):
PPARG, CARMIL1, RRS1, ST3GAL5, GPER1, MCUR1, KLHL21, TLCD3A, PLS1, ACAA1, SRC

Decreased expression (8):
TCTA, HMG20B, PCNA, CLEC11A, PCCB, NGRN, BAD, UFM1

Gene list: CRCGN017_MCF10A.TP53.M_24H:B13
indole 100.0 um perturbation at 24 h in MCF10A.TP53.M (Carcinogenome)
